Organism: Homo sapiens
Source: Harmonizome dataset CM4AI KOLF21J CRISPRi Gene Perturbation Atlas
Set type: gene perturbation
Association: gene-gene perturbation associations by differential expression of gene A following perturbation of gene B
Measurement: gene expression by RNA-seq

Increased expression (275):
OR5B12, NINJ2, C6orf58, OLIG1, CEP295NL, GIMAP8, FBLN7, ACTBL2, GFI1, ANKRD34A, HCST, MGARP, GLRA3, GJB4, OR2AG1, SCN2B, KNG1, CABP4, TXNDC2, TNFRSF6B, FGL1, FOXA2, TMEM151A, HES3, TOMM20L,
SLC25A45, VSTM2B, APOBR, ACVRL1, DPPA3, SPACA5, FAM181B, RAMP3, BTBD19, PRSS22, METTL21C, OR5A2, CHTF8, IRX3, IRX1, DNAH7, TAS2R40, CHRNB2, SPX, C8orf74, CCDC38, YY2, DLL4, COPZ2, PNOC,
CRYGB, ATOH8, ATOH7, GALR3, HLA-DPA1, KLLN, TAS2R42, MAP3K7CL, ADAMTSL4-AS2, NECTIN4, CES4A, ST6GALNAC1, GPR34, MGAT4D, STMN4, FMOD, KCND3, HTR3C, MSGN1, WDR93, PNPLA1, ALPG, GGTA1, TMT1B, CCDC194,
GREP1, MEIOSIN, CBY2, TAFA3, CPLANE2, CALHM5, TRARG1, INKA1, LBHD2, FAM237B, ZAR1L, OR10AG1, TAS1R1, AMBP, GGT6, RS1, CPNE6, FAM3D, SCARA5, SLC22A11, TMEM212, HRH1, SELPLG, IL11RA, LRRD1,
IL31RA, GAST, ABHD15, PGA3, RBM44, MTMR11, SAA4, CDKN2C, NPFF, RUNX3, TLR5, TLR1, SIM2, PTP4A1, NECAB2, APOB, GOLGA6C, HPX, F2RL3, SPINK9, CDH12, ENTPD3, DRD5, MUC13, IL19,
DHH, WFDC1, C11orf91, SPANXN4, ZNF366, SEMG1, KCNK4, ZNF132, ARHGAP20, GAGE10, MRLN, CST6, CST1, PIH1D2, GRIN3B, KLK14, GTF2A1L, LDLRAD2, MYADML2, FOXF1, NAT2, CITED1, SERPINB8, CASQ1, EVI2A,
GOLGA8N, CFB, SLC25A31, CLEC4A, OR5B2, EGR3, RELN, CHRNA6, SPEF2, ZGLP1, PIP, TPPP2, B4GALNT1, NTN5, DAW1, BCL2A1, GPBAR1, CROCC2, THEM5, CLCNKB, CLCNKA, TRPM5, SYTL5, NUTM2B, SLC28A1,
KCNH4, ANKRD2, TRHR, CMPK2, PIK3C2G, ANKRD1, ANKRD7, SNTN, ZBED6, LPAR5, PADI4, TTC36, DES, ADAM20, ADRA1D, KCNC2, RUFY4, TGM6, KMO, RGPD5, HP, TRIM58, FAAP24, PHLDB1, RNF217,
IFI35, NHLRC2, SEC14L6, ZBBX, SUMO1, DBNDD2, CHST2, RING1, TARS3, ING4, CHERP, EBF1, PCDH19, PDLIM7, AMFR, SLC44A4, MAP2K7, GNGT2, BMP8A, STKLD1, APAF1, LRRN2, TRAF6, ENTPD7, TMEM37,
MACIR, AP2S1, MIGA1, IFT46, PLD1, SFPQ, STOX2, AGPAT1, ZC3H3, BDH1, YIF1B, TRIM32, ZNFX1, ZNF799, NCAPH2, DPP6, HIVEP1, BCL2L12, MED14, ID1, SMOC1, MRPS25, ANXA2, ENTPD6, PTGES2,
NR1H3, GABRD, TMEM233, PTCH2, LYG1, RENBP, CILP2, KCNAB3, ZNF774, RALGDS, CEBPG, CMTR2, DNM2, IGSF6, EIF2B5, FKBP10, TIMP2, WNT3, PALM3, CSNK2A1, TERF2IP, DDX6, ZNF326, IKZF1, COL4A3

Decreased expression (114):
- FYB2 (FYN binding protein 2)
- PCDHB5 (protocadherin beta 5)
- RWDD3 (RWD domain containing 3)
- MYBPC2 (myosin binding protein C2)
- PROKR1 (prokineticin receptor 1)
- SNPH (syntaphilin)
- B3GNT8 (UDP-GlcNAc:betaGal beta-1,3-N-acetylglucosaminyltransferase 8)
- VCX (variable charge X-linked)
- SPON2 (spondin 2)
- ST8SIA4 (ST8 alpha-N-acetyl-neuraminide alpha-2,8-sialyltransferase 4)
- TFCP2L1 (transcription factor CP2 like 1)
- NOS3 (nitric oxide synthase 3)
- C19orf84 (chromosome 19 open reading frame 84)
- IGFL4 (IGF like family member 4)
- SIX1 (SIX homeobox 1)
- TERB1 (telomere repeat binding bouquet formation protein 1)
- RNF227 (ring finger protein 227)
- GTF2IRD2 (GTF2I repeat domain containing 2)
- NBPF10 (NBPF member 10)
- TMEM263 (transmembrane protein 263)
- RAB37 (RAB37, member RAS oncogene family)
- CCDC13 (coiled-coil domain containing 13)
- TFPI (tissue factor pathway inhibitor)
- PCDHB14 (protocadherin beta 14)
- ELAVL3 (ELAV like RNA binding protein 3)
- NKX3-1 (NK3 homeobox 1)
- AKAP6 (A-kinase anchoring protein 6)
- RASGEF1C (RasGEF domain family member 1C)
- F2RL2 (coagulation factor II thrombin receptor like 2)
- SH2D4B (SH2 domain containing 4B)
- NYX (nyctalopin)
- NIPAL4 (NIPA like domain containing 4)
- ACE (angiotensin I converting enzyme)
- CCDC170 (coiled-coil domain containing 170)
- MROH9 (maestro heat like repeat family member 9)
- STARD8 (StAR related lipid transfer domain containing 8)
- KCTD13 (potassium channel tetramerization domain containing 13)
- RPL6 (ribosomal protein L6)
- PDLIM4 (PDZ and LIM domain 4)
- PELI3 (pellino E3 ubiquitin protein ligase family member 3)
- AIFM2 (AIF family member 2, ferroptosis suppressor)
- POU2AF3 (POU class 2 homeobox associating factor 3)
- PTPRN (protein tyrosine phosphatase receptor type N)
- AGPAT5 (1-acylglycerol-3-phosphate O-acyltransferase 5)
- LYPD3 (LY6/PLAUR domain containing 3)
- CEACAM1 (CEA cell adhesion molecule 1)
- RNF6 (ring finger protein 6)
- BEX3 (brain expressed X-linked 3)
- TRIT1 (tRNA isopentenyltransferase 1)
- SOX3 (SRY-box transcription factor 3)
- SERINC5 (serine incorporator 5)
- C1orf174 (chromosome 1 open reading frame 174)
- RWDD4 (RWD domain containing 4)
- RAE1 (ribonucleic acid export 1)
- YWHAB (tyrosine 3-monooxygenase/tryptophan 5-monooxygenase activation protein beta)
- NCAPD3 (non-SMC condensin II complex subunit D3)
- MORN4 (MORN repeat containing 4)
- TMCO4 (transmembrane and coiled-coil domains 4)
- GCAT (glycine C-acetyltransferase)
- CDKL2 (cyclin dependent kinase like 2)
- OGFOD2 (2-oxoglutarate and iron dependent oxygenase domain containing 2)
- RRAGD (Ras related GTP binding D)
- NDRG4 (NDRG family member 4)
- WWC3 (WWC family member 3)
- RIC8A (RIC8 guanine nucleotide exchange factor A)
- RICTOR (RPTOR independent companion of MTOR complex 2)
- SLC15A2 (solute carrier family 15 member 2)
- NUDC (nuclear distribution C, dynein complex regulator)
- NCAPG2 (non-SMC condensin II complex subunit G2)
- BFSP1 (beaded filament structural protein 1)
- RAP1B (RAP1B, member of RAS oncogene family)
- ZNF780A (zinc finger protein 780A)
- MTIF2 (mitochondrial translational initiation factor 2)
- HVCN1 (hydrogen voltage gated channel 1)
- NPY5R (neuropeptide Y receptor Y5)
- PLA2G4A (phospholipase A2 group IVA)
- BCL3 (BCL3 transcription coactivator)
- CDC40 (cell division cycle 40)
- CUX1 (cut like homeobox 1)
- RASSF2 (Ras association domain family member 2)
- PPP1R15A (protein phosphatase 1 regulatory subunit 15A)
- FKTN (fukutin)
- NKRF (NFKB repressing factor)
- ARHGEF35 (Rho guanine nucleotide exchange factor 35)
- C4orf46 (chromosome 4 open reading frame 46)
- ODF2L (outer dense fiber of sperm tails 2 like)
- GIPC2 (GIPC PDZ domain containing family member 2)
- TSTD1 (thiosulfate sulfurtransferase like domain containing 1)
- NFKB2 (nuclear factor kappa B subunit 2)
- SPTY2D1 (SPT2 chromatin protein domain containing 1)
- ATP8A1 (ATPase phospholipid transporting 8A1)
- PSMA1 (proteasome 20S subunit alpha 1)
- TMEM200C (transmembrane protein 200C)
- EME2 (essential meiotic structure-specific endonuclease subunit 2)
- ADAM32 (ADAM metallopeptidase domain 32)
- ZNF182 (zinc finger protein 182)
- GRAMD1A (GRAM domain containing 1A)
- TUFM (Tu translation elongation factor, mitochondrial)
- FBLN2 (fibulin 2)
- SCLY (selenocysteine lyase)
- RPN1 (ribophorin I)
- TCL1B (TCL1 family AKT coactivator B)
- BSPRY (B-box and SPRY domain containing)
- RPLP0 (ribosomal protein lateral stalk subunit P0)
- PLTP (phospholipid transfer protein)
- REXO1 (RNA exonuclease 1 homolog)
- CLASP1 (cytoplasmic linker associated protein 1)
- ZNF691 (zinc finger protein 691)
- COG6 (component of oligomeric golgi complex 6)
- PUS10 (pseudouridine synthase 10)
- RAP2B (RAP2B, member of RAS oncogene family)
- H2AC20 (H2A clustered histone 20)
- TRDMT1 (tRNA aspartic acid methyltransferase 1)
- GALK1 (galactokinase 1)

Gene list: GIT2
G protein-coupled receptor kinase interacting ArfGAP 2. This gene encodes a member of the GIT protein family, which interact with G protein-coupled receptor kinases and possess ADP-ribosylation factor (ARF) GTPase-activating protein (GAP) activity. GIT proteins traffic between cytoplasmic complexes, focal adhesions, and the cell periphery, and interact with Pak interacting exchange factor beta (PIX) to form large oligomeric complexes that transiently recruit other proteins. GIT proteins regulate cytoskeletal dynamics and participate in receptor internalization and membrane trafficking. This gene has been shown to repress lamellipodial extension and focal adhesion turnover, and is thought to regulate cell motility. This gene undergoes extensive alternative splicing to generate multiple isoforms, but the full-length nature of some of these variants has not been determined. The various isoforms have functional differences, with respect to ARF GAP activity and to G protein-coupled receptor kinase 2 binding. [provided by RefSeq, Sep 2008] (NCBI Entrez Gene Database, 9815)
